# ZNF143 SIRNA MCF7 HUMAN GSE76453 RNASEQ UP

Organism: Homo sapiens
Source: ChEA3 benchmark signatures
Content: genes that go up after a single transcription factor is knocked out, knocked down or overexpressed (GEO study)

Genes (367):
ABAT, ABCC3, ABCE1, ABCG2, ABHD17C, ABHD2, ACBD5, ACLY, ACTB, ACTG1, ACTN4, AEN, AFF1, AFF4, AHCTF1, AHNAK, AKAP1, AKR1C2, AMD1, AMZ1, ANXA2, APLP2, AQP3, AREG, ARFGEF1,
ARPP19, ASAP2, ASB13, ATF4, ATP13A3, ATP2A2, ATP5F1B, ATP5F1E, ATP6V1G1, AZIN1, B3GALNT1, B4GALT1, BAG1, BAG3, BAZ1A, BIRC3, BOD1, CA12, CACNG4, CALM1, CALR, CALU, CAND1, CANX, CBFA2T3,
CBX3, CCDC47, CCDC88C, CCND1, CCT2, CD63, CDV3, CEBPZ, CELSR2, CEMIP2, CHSY1, CIPC, CNBP, COA7, CSDE1, CTSD, CTTN, CXXC5, CYP51A1, DCAF13, DDX18, DDX21, DDX24, DDX42, DDX5,
DKC1, DNAJB6, DNAJC2, DNMBP, DOP1B, DPM2, DUSP16, DYNC1H1, E2F6, EEF1A1, EEF1B2, EEIG1, EHD1, EIF1, EIF3B, EIF4A1, EIF4B, EIF4H, EIF5, EIF6, ELOF1, EP400, EPS15L1, ERRFI1, FAT1,
FDPS, FKBP4, FLNA, FLNB, FLVCR2, FMN1, FN1, FOSL2, FOXA1, FOXO3, FREM2, FTH1, FTL, FZR1, G3BP1, GAN, GASK1B, GEMIN5, GHITM, GOLGA3, GPRC5A, GREB1, GSE1, GSPT1, GTPBP4,
HIF1A, HMGCR, HMGCS1, HMGN1, HNRNPAB, HNRNPDL, HOOK2, HSP90B1, HSPA4, HSPA5, HSPA9, HSPB8, HUWE1, HYOU1, IDI1, IGF1R, IGF2R, IGFBP4, IL6ST, IRF2BP2, ISG20L2, ITCH, ITGB1, ITPK1, JAK1,
JARID2, JUP, KCNK6, KIF21A, KLF10, KMT2D, KRT19, LARP1, LDLR, LONRF2, LPCAT1, LRPPRC, LSG1, MACF1, MAP3K1, MAP4K3, MAT2A, MDM2, MDN1, MED13L, MGAM, MICB, MIDEAS, MREG, MRFAP1,
MRPS23, MSMO1, MT-CO1, MT-CO2, MT-CO3, MT-ND4, MT-ND6, MTDH, MYC, MYH9, MYL6, MYOF, NAMPT, NBPF1, NBPF10, NBPF14, NBPF19, NBPF9, NCOA4, NFE2L1, NHERF1, NIP7, NMD3, NME2, NOL11,
NOL6, NOLC1, NOP2, NOP56, NOP58, NPC1, NPM1, NQO1, NR2F2, NRIP1, NSUN2, NT5C2, NUCLEOLIN, NUP153, P4HB, PA2G4, PAPSS2, PCYT1A, PDCD11, PDCD4, PDIA6, PDPR, PEBP1, PEX11A, PFKFB3,
PFN1, PGK1, PHLDA1, PIEZO1, PIP4K2C, PITPNA, PITPNB, PITRM1, PKM, PLEKHB2, PLOD2, POLE3, POLR1B, POLR2A, PPIF, PPP1R3B, PRDX1, PRELID3B, PRMT6, PRPF38B, PRSS23, PSMD6, PTMA, PTP4A1, PURB,
QSOX1, RAB10, RAB22A, RAB7A, RAN, RANBP2, RAPGEFL1, RARA, RASGRP1, RBM3, RBM8A, RDX, RHOBTB3, RMRP, RPL13A, RPL3, RPL4, RPL6, RPL7L1, RPL9P8, RPS20, RPS24, RPS6KB1, RSL1D1, RTN4,
SARS2, SBDS, SCARB1, SDC1, SDC4, SELENOI, SEMA3C, SEPHS2, SEPTIN9, SERBP1, SERP1, SET, SETD7, SH3BP5, SHH, SIAH2, SINHCAF, SKP1, SLC19A2, SLC1A5, SLC20A1, SLC22A5, SLC25A21, SLC25A24, SLC2A1,
SLC35E2B, SLC35F6, SLC39A6, SLC3A2, SLC6A6, SLC7A5, SLC7A6, SPATA13, SPATS2L, SQLE, SRRM2, SRSF1, SRSF7, SSB, SSR3, STARD7, STC2, SUCO, SVIL, SYNCRIP, TACSTD2, TASOR2, TBC1D14, TCEAL4, TET2,
TFAP2C, TFF1, TFRC, TIFA, TIPARP, TJP1, TMED8, TMEM120B, TMEM43, TMEM64, TMSB4X, TOB1, TPD52L1, TPM1, TPT1, TRIO, TRPM7, TSKU, TSPYL5, TSR1, TXN, TXNRD1, UBC, UBE3C, UBR4,
UGCG, UGDH, ULK1, USP32, USP36, USP48, WDR3, WDR43, WWC1, XBP1P1, XPO5, XPOT, YTHDF1, YWHAG, ZFHX3, ZMYND11, ZNRF1
